# Inguinal White Adipose Hsp20 GSE94436 1

Organism: Mus musculus
Source: Enrichr library RNAseq Automatic GEO Signatures Mouse
Set type: genes differentially expressed between conditions of a GEO RNA-seq study

Up-regulated or higher (250):
Cox5a, Atp6-ps, Slc5a6, Mpc2, Kpna2rt, Gclm, Ndufs1, Map6, Acaa1b, Chchd10, Gchfr, Rpl14-ps1, Pald1, Acacb, Adap1, Tspan4, Myl3, As3mt, Gm18551, Aldoa, Pex14, Bckdk, Usp20, Tob1, Hadhb,
Gm12663, Hmgn5, Gm7224, Nr1d2, Slc39a11, Scg5, Uqcrfs1, Tmem143, Ermard, Slc25a1, Pygl, 2010003K11Rik, Gm7658, Cox5b, Adcy10, Prss41, Tmem53, Gm3375, Sft2d1rt, Ndufa5, Rnps1-ps, Gm8730, Serpina1d, Gdf5, Esrra,
Snrpn, Dlst, Pdhb, Fuca2, Rplp0-ps1, Rnaset2a, Urod, Pcyt2, Ddhd2, Nnt, Mcpt2, Ctse, Sgip1, Gm5537, Slc38a6, Acot4, Dsc2, Gm9625, Gm6733, P2rx6, Gm8494, Rufy4, Ddo, Xaf1, Aco2,
Ntrk3, Gm6872, Dynlt1c, Acadvl, Acaca, Ndufa10, Ppp1r3b, Tlcd2, Gpd2, Per2, Cspg4, Trbv31, Fasn, Chi3l1, Abhd4, Paqr4, Pth1r, Fastk, Cidea, Eif5al3-ps, Clec14a, Mpzl2, Gm8199, Gm7889, Cycs,
Klhl21, Mfng, Pdha1, Prkce, Gm8146, Tnip1, Wif1, Coasy, Pkm, 1700001O22Rik, Tlcd3b, Pank1, Adam6b, Gpr137, Olig1, Gm14292, Angptl8, Tmem120b, Wdfy1, Gm5828, Hsd11b1, Sorcs2, Bhlhe40, Gm5627, Dusp4,
Ca11, Gm14165, Ighv3-2, Thrsp, Zfp658, Kcnk3, Taldo1, Hdhd3, Gpd1, Dnajc22, Ifrd2, Actr3-ps, Pgd, Mtarc1, Pfkl, Ankrd9, Adprhl1, Letm1, Cd300ld4, Slc27a2, Gstt2, Acot2, Gm28661, Cpt1b, Per3,
Gm7329, Mapk8ip1, Slc33a2, Immp2l, Rps2-ps10, Tkt, Tmem181b-ps, Gm8116, Hadha, Gucd1, Coq8a, Prkaca, Pex16, Cyc1, Cpeb1, Dynlt1b, Acss2, Gprc5b, Ccne1, Mpc1, Sv2a, Ptges2, Gm15931, Tecr, Hsd17b12,
Macrod1, mt-Atp8, Chst4, Hlf, Slc36a2, Tmem45a, Elovl3, Acly, Dlat, Pm20d1, Rap1gap, Echdc1, Rpsa-ps10, Rmdn3, Slc38a10, Poln, Hemk1, Mgst2, Gm6728, Rcor2, Atp1a3, Adissp, Gm5909, Gm20056, Sgcg,
Ciart, Gstp-ps, Agpat2, Bhlhe41, Adora1, Gm13328, Grpel1, Odad4, Gm4353, Rorc, Ntrk1, Dbp, Alad, Glycam1, Ccl19, Ptger3, Elovl6, Gm16425, Serpina1b, Gbe1, Tef, Gm12892, RP23-179K7.3, Nudt7, Atp5me,
Wsb2-ps, Trim17, Acad11, Gpi-ps, Gm6352, Mtss1, Rab4a, Dhrs7, Cbr1b, Slc60a2a, Ndufb5, Hadh, Coq9, Tcea1-ps1, Lyrm7, Pdk1, Rassf6, Gm4735, Nrg4, Atp5po, Ptprk, C1rl, Rab11fip4, Fdft1, Pcsk4

Down-regulated or lower (246):
2810459M11Rik, Acvr1c, Adamts4, Adamts9, Adnp, AI607873, Alas2, Aldh1a1, Aldh1a2, Alkal2, Amotl1, Ankef1, Aoah, Arl13b, Asph, Atp2b4, Baiap2, Baz1a, BC005561, Bicd1, Bmal1, Bmper, Btla, C5ar1, C5ar2,
Casp4, Cbs, Ccar1, Ccdc180, Ccdc80, Ccdc88a, Ccl2, Ccl21f, Ccl9, Cd300lb, Cd38, Cdh10, Cdkn1a, Cebpz, Celf2, Cemip2, Cep89, Ces5a, Chil3, Chst15, Clic4, Clock, Cmip, Cnr1, Cpa6,
Cpeb4, Creb3l1, Ctu1, Cyp4f18, Dapk1, Dgke, Dhx40, Dmtf1l, Dmwd, Dnajc3, Dtx4, Ebf1, Eci3, Entpd4, Entpd4b, Epha3, Fam177a, Fcer1g, Fcgr2b, Fcgr3, Ffar1, Ffar2, Fgd4, Fgf11, Flt1,
Fosl2, Foxo1, Glipr2, Glis3, Gm10600, Gm13301, Gm13722, Gm15280, Gm16867, Gm17132, GM17555, Gm17893, Gm18451, Gm20924, Gm21451, GM21750, Gm21769, Gm37102, Gm37515, Gm3755, Gm42669, Gm42718, Gm42785, Gm43540, Gm43960,
Gm44715, Gm4956, Gm5113, Gm5859, Gm6480, Gm9978, Gnal, Gramd2b, Grk4, Grk5, Gsta3, H2ac25, Hacd2, Hba-a1, Hba-a2, Hbb-bs, Hbegf, Heph, Hsd3b2, Hspd1-ps4, Iffo2, Ifi208, Ifngr1, Igf2bp2, Ighv1-18,
Jdp2, Kcna5, Klf6, Klf9, Klhl13, Klrb1c, Kpna2, Lilrb4a, Lmod1, Ly6m, Lyn, Lyve1, Lyz1, Mall, Map3k6, Mdm4-ps, Medag, Mettl16, Mkx, Mmp9, Mrgprc2-ps, Mrgprg, Ncam2, Noc3l, Npas2,
Nr4a3, Nudt19, Or51ab3, Padi4, Pcdhga10, Pcdhga3, Pcdhgb2, Pcdhgb6, Pdlim5, Peg10, Phip, Pign, Pilra, Pkib, Plac9, Plekha4, Plekhg1, Plpp1, Pnp, Pop1, Ppp1r12a, Ppp1r13l, Prmt2ip, Psenen-ps, Pura,
Rab7b, Rapgef5, Rasgef1b, Rbms3, Rdh16, Rell1, Rhoj, Riox2, Rnasel, Rock1, Rock2, RP23-281F13.1, RP24-560O24.2, Rps9, Rsad2, S1pr1, Samd4, Sash1, Sbsn, Sctr, Sec24d, Serpine2, Sgk1, Sh3pxd2a, Sh3pxd2b,
Slamf8, Slc28a2, Slc2a13, Slc35e4, Slc3a2, Slc7a8, Slc9a9, Smad3, Snca, Sox11, Spry1, Srp54a, Srp54b, Steap4, Ston1, Synpo, Tanc2, Tbcb, Tbl1x, Tceanc2, Thbs1, Thoc2, Tlr1, Tm6sf1, Tmed5,
Tmem254, Top1, Tpcn2, Tppp3, Trpm3, Trps1, Ttll7, Tubb6, Vgll3, Vmn1r-ps73, Vwa3a, Wfdc21, Zbtb16, Zbtb20, Zfp110, Zfp14, Zfp277, Zfp420, Zfp488, Zfp950, Znrf2

Study: GSE94436
